Organism: Homo sapiens
Source: Harmonizome dataset NIBR DRUG-seq U2OS MoA Box Gene Expression Profiles
Set type: drug perturbation
Association: gene-drug perturbation associations by differential expression of gene following drug perturbation
Measurement: gene expression by RNA-seq

Increased expression (3):
LGALS3BP FKBP1A CSDE1

Decreased expression (2):
- NBAS (NBAS subunit of NRZ tethering complex)
- JPT1 (Jupiter microtubule associated homolog 1)

Set: CB-36-TO28_0.1uM
Dose=0.1uM, [(9Z,19Z,21Z)-2,15,17,27,29-pentahydroxy-11-methoxy-3,7,12,14,16,18,22-heptamethyl-26-[(E)-(4-methylpiperazin-1-yl)iminomethyl]-6,23-dioxo-8,30-dioxa-24-azatetracyclo[23.3.1.14,7.05,28]triaconta-1(29),2,4,9,19,21,25,27-octaen-13-yl] acetate (Novartis, 135932822)
Link: https://pubchem.ncbi.nlm.nih.gov/compound/135932822
